# Cell-essential genes in KYSE-220

Organism: Homo sapiens
Source: BioGRID ORCS
Library: Human CRISPR Library v.1.1 (CRISPRn, knockout, Cas9)
Format: Pool, negative selection
Genes scored: 17995
Analysis: BAGEL
Hit criterion: Score.1 (Bayes Factor) > 0.0
Study: Behan FM (2019), PMID 30971826

Genes with a Scaled Bayesian Factor (BF) greater than 0 were identified as fitness genes (hits) for this cell line in this CRISPR screen. The modified BAGEL analysis computed gene-level BFs by the sgRNAs by averaging them instead of summing them. A 5% FDR threshold was used.

Hits (1874):
FARSB, PMPCB, MCM7, PSMA5, RBBP4, PSMA7, TCP1, PSMB4, GTF2B, CARS1, ATP6V1A, GTF2E2, EIF3G, XRCC6, WDR33, U2AF1, SNRNP25, UTP15, EIF4E, RGPD2, NIFK, BRD4, GPKOW, VARS1, RFC5,
MED20, IDH3A, DCTN3, XAB2, POLR2B, EIF3A, NDUFC2-KCTD14, PSMC2, VPS25, RPL11, PSMC6, MAT2A, CLP1, CKAP5, CDC7, CDC27, CDC16, CCT8, YJU2, CAD, BRF2, BIRC5, BCL2L2-PABPN1, BANF1, AURKB,
ATP6V1B2, ATP6V0D1, ATP6V0C, ATP2A2, AQR, ANAPC10, ANAPC1, ALG1L1P, ADSL, ADAR, ACTR1A, ACTR10, ABCE1, YARS1, WEE1, VPS28, VCP, UXT, UBR4, UBL5, UBE2I, UBA52, POLR1F, TUBB, TOP2A,
TONSL, THOC2, SRSF3, SRP54, SRP19, SPC24, SOD1, SNRPG, SNRPF, SNRPE, SNRPD3, SNRPD1, SNRPA1, SNRNP200, SMU1, SLU7, PRELID3B, SF3B5, SF3B3, SF3B6, SF3A3, SF1, SEC61A1, SEC13, SARS1,
SACM1L, RUVBL2, RRN3, RRM1, RPSA, RPS8, RPS7, RPS4X, RPS3, RPS29, RPS28, RPS23, RPS21, RPS20, RPS19, RPS18, RPS16, RPS15A, RPS15, RPS14, RPS12, RPS11, RPL8, RPL7L1, RPL5,
RPL38, RPL37A, RPL36A, RPL36, RPL34, RPL32, RPL31, RPL30, RPL3, RPL27A, RPL26, RPL23, RPL21, RPL19, RPL18A, RPL17, RPL15, RPL13, RPL12, RPF2, RPAP1, RPA3, RPA1, RGPD6, RCL1,
RCC1, RAN, RAD51, QARS1, PUF60, PSMD6, PSMC3, PSMB3, PSMA6, PSMA3, PSMA2, PRPF8, PRPF38A, PRPF19, PRELID1, PPWD1, PPP2CA, PPAN, POLR3B, POLR3A, POLR2K, POLR2G, POLR2A, POLD1, PLK1,
PKMYT1, PHB2, PHB1, PCNA, PAFAH1B1, ORC6, LTO1, NUTF2, NUBP1, NSF, NPIPA5, SNU13, NEDD8, NCBP2, NARS1, CIAO3, NAA50, MYC, MFAP1, MED6, MED14, MARS1, MAD2L1, LSM5, LSM3,
LSM2, LRR1, KIF23, KIF11, ISCU, INTS9, IARS1, HSPA9, HSPA8, HMGCS1, H2BC7, H2BC3, HARS1, GUK1, GTPBP4, GSPT1, GPN2, RACK1, GINS4, GINS2, GINS1, FAU, FAM86B1, ERH, ERCC3,
ELL, EIF3B, EIF1AX, EEF2, EEF1A1, DTYMK, DTL, DHX9, DHFR, DHDDS, DDX47, DARS1, DAD1, CTPS1, CTDP1, CTCF, CSE1L, CRNKL1, INTS11, CPSF3, COPS5, COPB2, COPB1, CNOT3, SSU72,
RANGAP1, CHAF1B, GPN1, RIOK1, POP5, TPT1, RTF2, NUF2, CHMP2A, SUPT6H, MED4, SF3B4, SPOUT1, TUBA1B, UFD1, UTP6, USP39, HINFP, CFL1, SRSF2, RBM14, POLR2D, INTS4, EFTUD2, NOP16,
PRPF31, LSM7, KIN, ESPL1, MAK16, ATR, EIF2B5, RPL6, POLR3F, USP5, SKIC8, DYNLRB1, WDR75, NCBP1, TSLIG1, NAA38, RPA2, CPSF2, MCM2, ACTL6A, SAP30BP, NOP56, CHEK1, PLGLB2, PMF1,
TSR2, GTF2E1, SEC61G, MED31, CHMP7, SYMPK, RSL24D1, RPL7, PPIA, LCE1E, HAUS3, SUPT16H, CDK1, WDR77, TAF6, TUBG1, XRN2, SCD, RPL13A, DDX49, TBL3, UBTF, SLC4A7, SUPT5H, SS18L2,
NUP88, GEMIN8, SRSF1, POLR2C, RBMX, ARL2, NOP58, SPC25, CDK9, DKC1, SPCS3, CSNK1A1, POLR2F, NUP85, MED11, EXOSC4, EIF2B2, BUB3, NIP7, UTP4, ERCC2, CENPM, DDB1, CDC42, NAA15,
POP1, CAPZB, SF3B1, CENPK, SNAPC3, KPNB1, RBX1, SNRNP27, TUBGCP4, POLR1B, POU5F1B, PCBP1, TRAPPC3, EIF2S3, PGD, TRMT112, GRB2, SNW1, KAT8, WBP11, MCM5, RPLP0, VIRMA, PRIM1, CTR9,
MDN1, UPF1, CENPW, UBA1, NAPA, GTF2A2, DDX54, CCNK, SART3, CLTC, COPS2, SMC1A, WDR43, EIF3I, ALG11, IGBP1, NOL10, GNL3, PNO1, SGO1, NUP160, PSMD11, CCND1, TRNT1, PDCD11,
RBM17, THOC7, GOSR2, EIF1, TIMM23, TTC27, EIF6, MFN2, LONP1, POLR2M, DCTN6, GET3, ATP6V1E1, CPSF6, SNRPB, ECD, RPS13, CCT3, HAUS1, DIMT1, ZRSR2, SSRP1, RGPD4, RFC2, DHX15,
PRPF38B, CDT1, SLC25A3, HNRNPK, BOP1, NUP133, EXOSC9, HNRNPL, GMPS, UFC1, GMNN, RPL23A, LAS1L, FIS1, RPL10A, HEATR1, PPP1R11, RMP64, PLRG1, CDC37, MCM3AP, PRMT1, TUT1, GEMIN4, TICRR,
GGPS1, WDHD1, CINP, UBA3, PPIL2, CHMP6, KCMF1, RAD17, PPP1R8, PCBP2, CWC22, DDOST, MRTO4, NAT10, KARS1, EIF3D, PSMB5, ANAPC4, TBC1D3F, SMC3, SNUPN, RPLP2, GTF2H1, DYNC1I2, WDR82,
SDAD1, TANGO6, PES1, GARS1, INCENP, PDCD7, ISCA1, TXNL4B, POLR2L, CHAF1A, DBR1, COPS8, ENY2, LSM4, RIOK2, SLC35B1, SNRNP35, NUDT21, H2AC14, HAUS4, CDC45, ABT1, RSL1D1, SRSF7, DDX3X,
PPP1R15B, EXOSC3, DDX18, MCM6, DHX37, EXOSC6, USPL1, PHAX, TSR1, FDX2, WDR12, NGDN, RPL27, DDX20, CENPN, PRMT5, MED28, NPAT, FBXO5, EIF1AD, CDK11A, MEPCE, CIAPIN1, EIF5A, COPE,
RABGGTB, GEMIN5, LARS1, EIF2B4, FBXW11, PSMA1, RPP14, PCID2, WDR36, AAMP, COPZ1, SOD2, CDC5L, CHCHD4, TBCD, RPL4, RPP38, DUT, SKP1, PNN, PRC1, ZCCHC9, CDK7, ZPR1, RIC1,
UPF2, RRP1, EIF4A3, AARS1, PFDN2, NUMA1, NPLOC4, ZNF407, DDX56, EXOSC7, TRAPPC1, MPHOSPH10, PAM16, RPS5, UTP20, GPS1, SKA1, RARS1, SYF2, PWP2, ILF3, SCFD1, CDC23, BUB1, NSA2,
RRS1, DHX33, RPL22, POLR2E, DHX8, RAE1, INTS8, NRDE2, POLR1C, NVL, NOP14, NOL9, RACGAP1, ARIH1, SAE1, COPS4, DONSON, PAK1IP1, PPP1R7, U2AF2, NOL6, SRP68, SNRPD2, EIF2B3, RBBP5,
MTREX, WDR3, PSMB1, WDR18, POLA2, TOPBP1, ELOB, CENPE, SPDL1, PRPF4, ETF1, EIF3F, SRBD1, ALYREF, SRSF10, CLNS1A, KNL1, HCFC1, UTP25, TRAPPC8, ARCN1, RPS6, PPP1R12A, RPL14, TRAPPC11,
DNAAF10, ZNHIT2, RPF1, FIP1L1, GABPA, PSMD13, AFG3L2, PSMD3, LETM1, CMPK1, BCAS2, CCNH, TBC1D20, NUS1, PSMB7, EXOSC2, GTF2F2, POP4, LUC7L3, RAD51C, POLR2H, COPS6, CDC123, LTV1, WARS1,
URI1, DNM2, PCF11, DMAP1, POTEI, ABCB7, BYSL, DENR, BIRC6, GRPEL1, WDR55, CTNNBL1, DNAJB6, RNF20, SNF8, SNAPC2, POMP, ETFRF1, CHERP, IK, DDX5, RPL18, SON, BUD23, EXOSC8,
DDX10, SDE2, TXNL4A, SF3A2, RUVBL1, RPS9, PSMD14, PPP2R1A, NRF1, NOC4L, IMP3, FARSA, COPA, CCT2, GEMIN6, CSTF3, RFC4, ALDOA, TRIM49D1, PSMB2, PSMA4, CDC20, THOC3, TIMM13, DHODH,
TRAPPC2, RFC3, METTL16, DDX39B, POLR2I, EIF3CL, METTL14, DSN1, RPS27A, CPSF1, CRCP, SNRNP70, GGTLC2, LYRM4, NOB1, DHX16, UBE2M, THAP1, PPP1R10, UBAP1, ICE2, AFG2A, SBDS, RNGTT, RRP9,
RRM2, TTK, TFIP11, RAB18, NOM1, MED17, U2SURP, PPP1CB, USP10, THOC5, ILF2, XRCC5, BUB1B, EIF3E, WDR7, SNRPB2, RINT1, SENP6, PSMG3, PSMD12, PIK3C3, NUP93, C19orf53, NCAPG, SAMM50,
CFAP298, POLR3K, PKM, CENPA, DYNC1H1, PELO, PPIL1, GOLGA6A, TOMM22, RPLP1, TIMELESS, CCT6A, TUBA1C, TIMM44, NOC2L, NEDD1, POLR3C, RPS2, POLE2, HAUS6, OPA1, KRR1, BET1, ATP5MG, NLE1,
ATP6AP1, EIF2S1, H2BC9, H2BC4, ATP6V1D, TPR, TNPO3, RPAP2, ALG2, LCE2A, PTDSS1, TAF10, SLC7A6OS, POLD3, WDR70, PSMD4, RPS24, DPH3, CCT7, SIN3A, KANSL2, SNRNP40, SF3A1, BRF1, PABPC1,
ANAPC5, CCNL1, STX18, CDC73, MAX, CCNA2, TUBGCP3, RPL35, RGP1, SEM1, SNAPC1, EIF3C, DBF4, TFRC, TSG101, SMC2, MRPL34, RAD1, THOC1, SETD1A, NELFCD, ADSS2, ANKLE2, PABPN1, RPL10,
INO80B, TXN, NDOR1, PDRG1, RHEB, NKAP, NOL7, DGCR8, TOMM40, BRMS1, RBM25, TOP1, TRA2B, POP7, GEMIN7, ELP3, PRPF40A, MMS22L, TRRAP, FAM32A, FCF1, USP17L5, RASA4, SRSF11, NHP2,
TARS1, TINF2, SPCS2, UBB, MASTL, POLE, PMF1-BGLAP, HUS1, IFITM3, UTP18, SMC4, ZMAT2, INTS3, NSL1, NAE1, DDX23, SBNO1, HJURP, RPP30, ATP1A1, DAP3, PPAN-P2RY11, HYPK, GET1, SFPQ,
MIS12, NCAPH, VRK1, PGGT1B, UMPS, TRIAP1, GAPDH, HNRNPU, SKA3, CLSPN, HSPE1, POLA1, UQCRFS1, GTF3A, PSMD2, ZNF705D, TRPM7, IMPDH2, COPG1, INTS2, COXFA4, HAUS7, PFDN6, DCTN2, IMP4,
TARDBP, NUP155, GTF2F1, ISY1, ZNG1C, MED7, FUBP1, UTP11, TMA16, NOL8, CEBPZ, NUDC, RPN1, AMY1B, H2BC15, DHFR2, MCM3, TOP3A, ATP6AP2, MED21, CDC6, POLD2, MTBP, SRFBP1, CACTIN,
BUD31, MCM10, MYBBP1A, TP53RK, MTHFD1, POLR1H, PPP4C, TMEM258, UFM1, COX17, UBE2L3, VDAC1, RPP21, NOL12, TUBGCP5, ATXN10, ZBTB17, HAPSTR1, HTATSF1, RAC1, NUCLEOLIN, PSMC1, GTF2H2C, ATL2, ACTR2,
LCE1F, URB1, LCE2B, NOPCHAP1, CWF19L2, H2BC6, EXOSC5, CNTNAP3B, FAM133B, SEH1L, MAD2L2, SRRT, PREB, LSM6, UQCRC2, TUBB4B, TUBGCP2, CIAO2B, DDX52, SMNDC1, UBA5, PISD, RPAP3, YRDC, ELP2,
TRIM48, RRP7A, POTEG, MBD3L3, LEMD2, RNPC3, EEF1G, ANAPC2, COG8, NDUFB3, ATP6V1G1, SNAPC5, ATP6V1F, YJU2B, YKT6, GBF1, GNL3L, NUP43, TEX10, DCAF15, TAF1B, PIK3R4, FNTA, TTC1, NDUFB7,
AATF, RNF113A, BRIX1, CDCA5, EPRS1, ATP5PB, SAP18, TYMS, RPP25L, SDHC, GRWD1, DHX38, PRPF6, GTF3C1, ESF1, RBMXL1, PSMD1, KRTAP9-4, INO80, HCCS, IPO11, RBBP6, ABCF1, CCDC12, INTS1,
SMG6, NOP10, STRAP, MRPL45, RWDD4, ING3, INTS7, PCYT1A, DNAJA3, NUP98, ZNF574, PLK4, CTAGE9, FAR2, CDC26, RPS19BP1, DCTN5, NUBP2, 729574, DLST, NXT1, WTAP, COX19, RRP15, DNAJC17,
MYH9, UBE2S, NUP214, MZT1, HNRNPM, POLR3E, ARPC4, ISG20L2, PGK1, UQCR10, TCOF1, H2AC6, TRAPPC5, CENPI, PGAM4, VHL, TOE1, PTPN11, TBCA, MED18, ZNG1A, ACTB, RPP40, AP2M1, MCTS1,
AHCTF1, YBX1, KRTAP5-6, SOX2, GEMIN2, HNRNPC, LDHA, CCT5, RBM19, INTS5, MED12, GPN3, EAF1, MTOR, ZC3H8, URB2, HMGCR, NOP53, MED27, NAA10, DDX27, BUD13, RPE, RNMT, PRDM10,
ZC3H13, BCLAF1, MCPH1, TPX2, DDX51, NUP205, VMP1, ESS2, YAE1, TUBGCP6, SMARCE1, SUPT4H1, SUDS3, ENO1, TAF12, UBA2, ATP5F1A, GART, SNRPC, HAUS2, GNL2, ZWINT, TIMM9, NAPG, EIF5,
UBE2C, NHLRC2, MPHOSPH6, TAF1C, RAB3GAP1, PSMD7, BCCIP, DNTTIP2, ELOC, UQCRQ, IDI1, DHX36, SKA2, RMP24, UTP14A, NOP9, ELP5, ZNF830, EIF2S2, TRIP13, OGDH, ARFRP1, BAG4, AHCYL1, CMTR1,
KIF14, RBM39, SSB, GINS3, SUGT1, HSPA13, PSMC4, DDX11, PARL, POLR1E, NDC80, SRPRA, GTF2A1, PPP1R2, DUXA, RPL7A, POTEJ, DEFB103A, PRPF18, PWP1, RAMAC, THAP5, SLC39A7, NMD3, CRCT1,
NMT1, AIFM1, NAA20, POU5F1, HAUS8, USP37, PLA2G10, MRPL17, PTP4A1, MRPS14, HYOU1, CSTF1, SASS6, ATP6V0B, FSAF1, ACTR3, MED26, NRBP1, NPM1, RANBP2, TAF7, METAP1, CCDC59, SMARCA4, TNPO1,
EEF1B2, CSNK2B, GMPPB, CFAP20, NELFB, TTI2, VPS50, ATP6V1H, NBAS, POT1, YARS2, SLC39A10, GOT2, RBM8A, LAMTOR3, COG3, EIF3M, SHQ1, MBTPS1, ESCO2, EXOSC10, NDUFA11, SSX2, CIAO1, NRDC,
MCM4, H2BC8, NANP, PRPF39, ARPC3, POM121C, MRE11, SLC25A51, RPS10, RPL28, RBMX2, RAD9A, SVBP, RPAIN, SNAPC4, KPNA4, DDX41, RAB6A, PDPK1, RABGGTA, ATP6V1C1, SYS1, OIP5, CCDC174, ZNF207,
ORC4, SRP9, MIX23, TUBG2, HNRNPH1, MRPL39, CDCA8, H2AJ, NDUFB9, SMG1, STAG2, MCRS1, MUC20, SFSWAP, SLBP, ACLY, PTPN20, ISY1-RAB43, SMC6, MRPL36, H2BC11, FNTB, MTFMT, MATR3, LSM10,
RBM22, TFDP1, CCT4, TELO2, PELP1, KRTAP4-11, COX7B, FANCI, NACA, PPP4R2, ATP5F1D, EFL1, LCE1A, PDCL3, BRAT1, ERVW-1, ELP1, NUP50, RBBP8, AIRIM, ATP5PF, XRN1, WDR25, MIS18A, USP7,
SHOC2, LSG1, DNAJC11, KAT2A, UBE2H, PIP5K1A, SMG5, NDUFB6, LIN52, TADA3, DDX46, KANSL3, POLR1D, BMS1, ATP5F1C, SRCAP, MNAT1, LIMS3, URM1, MAP1LC3B, TIPIN, KIF18A, CCAR1, CCDC86, SMARCA5,
TACC3, ZNHIT6, DYNLL1, ATP5PO, RPRD1B, AGAP6, PSMB6, LCE2D, LCE2C, FRG2C, WBP1, AK6, RPS25, PRAMEF6, CHCHD3, SF3B2, ZNF492, DNAJA1, MED10, SNRNP48, TTI1, BACC1, KNTC1, MRPS5, CENPT,
UQCRB, ACTR6, BTAF1, YWHAE, AP2S1, TMEM183A, MED9, WDR1, ZMAT5, SHLD2, NFYB, SPATA31A3, AFG2B, CAB39, ZNF431, SLC9B1, H2BC13, SRRM1, UVRAG, SLC25A5, MRGBP, GET4, RALBP1, SART1, VPS13D,
KRTAP19-6, RRP36, MRPS35, NFYC, COX20, RNPS1, EDF1, DDX59, PIK3CA, GGTLC1, ISCA2, ASCC3, EIF3J, EGFR, NUP54, H3-4, POLR1A, BANP, SYT15, DDX6, YTHDC1, OSBP, ATAD1, KRTAP5-1, OSGEP,
ERCC6-PGBD3, MED30, PPP2R3C, CYCS, CD3D, GFER, SHLD1, TSEN2, MRPS34, UPK3BL1, GTF2IRD2B, NUP107, EBNA1BP2, RTF1, ORC1, ARPP19, PDHA1, ANAPC11, NDUFC2, CFLAR, ARGLU1, NDUFA6, ZNF141, LSM11, ATP5MF,
H3C13, APC, NUP153, SDHB, EIF4G1, ZNRD2, PPA1, WDR5, DNAJC8, MYBL2, RBM28, LARP7, CAMLG, SRPRB, WAC, SUGP1, NUFIP1, ARHGAP11A, KERA, MRPL37, QRSL1, MRPS28, CRIPTO, PSMF1, TIMM10,
FKBP1A, CUL1, PMPCA, PPP6C, CDC40, XRCC4, VCY, NUP62, PHF5A, NDUFS5, H2AC12, RPL29, KAT5, TRIM37, PPP6R3, GTF3C2, MT1E, DDX21, CDK12, PPP2R2A, OCM2, MRPS11, GAREM1, TAF1D, UBE2V1,
SUCLA2, ZCCHC7, DNMT1, MRPL47, PAPOLA, COG4, DIDO1, PFAS, TARS2, SMARCB1, CENPL, FTSJ3, C22orf46P, PDCD6, VPS52, SMCHD1, PAXBP1, DNLZ, ALG13, MMS19, KANSL1, CTU1, RNASEK, GATB, AKIRIN2,
IGF1R, CRKL, HGS, ATP5MGL, PNISR, TM2D2, MORN2, THAP12, KRTAP19-7, NDUFB10, LCE3D, NELFE, ADAM2, AKTIP, TIMM17A, ANKRD18A, BRCA1, SUMO2, ZNF658, CUL3, EGR2, PPRC1, MRPS10, BTF3, MRPS2,
TFAM, NDUFA8, TEFM, POTEM, ERVV-1, RFT1, H2AC15, TRNAU1AP, YY1, ZNF730, ALDH9A1, CEP44, ZRANB2, NCAPD2, MRPL23, ATP5PD, STN1, VCX2, EWSR1, NELFA, MRPS33, KRT83, CAND1, COG1, MYSM1,
SCGB1C1, KRTAP21-1, STIL, PRAMEF5, PRP4K, CIT, TMEM167A, ADHFE1, ZNF335, PFDN1, MRPL4, EP400, NOC3L, HIGD2A, SRP14, RABL2A, RRAGA, DCTN1, NSMCE2, RAD21, KRT8, RPL26L1, NDUFC1, PRB4, SDHD,
SCARF1, CENPC, INTS10, PRKRIP1, RSPH10B, MRPL11, GLE1, ANLN, EIF5AL1, NHERF4, SPIC, LIN9, RBM10, FAM168A, MRPL10, HLA-DRB1, VEZF1, ARPC2, HNRNPCL1, NDUFA3, TPRKB, TAF13, MRPS31, MRPS18A, RLIM,
PRAC1, PRR13, VTI1B, RSPH10B2, CEP295, HNRNPF, CSNK2A1, H3C11, SKAP2, USE1, TRMT10C, UBE2D3, TTC4, PPP1CA, ZNF674, MRPS24, STMN2, GEN1, APIP, MAU2, SUB1, PTMS, PYROXD1, C12orf75, HEXIM1,
CYFIP1, COX5A, DRD5, SEC61B, NUP35, NASP, CARS2, CLASRP, MYRF, OTOP1, BRD7, SEC16A, MED25, BMPR1A, BCL2L1, EAPP, HNRNPA1, ZNF559, EIF1AY, H2AC4, COX7C, PKN2, DROSHA, PLG, MRPL44,
CATSPER1, SEC22C, WDR73, TRAIP, DNM1L, MAD2L1BP, RAB3GAP2, COQ4, TAF1A, FCGR1A, C1D, TENT4B, H2AC25, RAB41, CNOT1, MT1B, TUFM, TOMM20, HSD17B12, MRPL43, TFB2M, MVK, NDUFAB1, FDPS, SCAF1,
ARMC7, FAM133A, TUBE1, MRPS22, TADA2B, AKR1D1, LTF, RHOQ, WARS2, NFYA, WDR24, TRMT5, NOP2, VPS18, XRCC2, HSPA5, UQCRC1, H2BC5, CEP57, GPATCH1, NDUFB1, FRG2B, POTEE, MRPL18, CELSR2,
MRPL48, CHMP3, AP3B1, ELP4, ENAH, ELOF1, FCGR1BP, KRTAP12-4, DSCR4, DLAT, DIS3, FAM9A, HSCB, PNPT1, MRPL20, GRAP, DAP, CDCA2, MRPS12, MRPS18C, ZNF501, FAM91A1, USP8, MRPL55, USP1,
MRPL57, DDX24, CEPT1, PCMTD1, USP30, MAGEA2, DEXI, LHFPL4, SSBP3, TIMM22, INTS12, VBP1, MRPS26, SARNP, ITM2B, LENG8, CCDC137, LYPLAL1, ATF4, GTSE1, HMGB3, PA2G4, RPL36AL, TGS1, MKLN1,
CPSF4, TAF2, MLST8, RPL35A, BCS1L, KLF16, GTF2H3, GAR1, TAS2R46, ZFC3H1, CBLN2, TAF8, ACIN1, AKIP1, NDUFA9, FNBP4, IFT81, BZW1, NAF1, ALG5, BARD1, LGALS9C, MRPL28, TBP, MRPS16,
SMIM3, SPRR1B, LIMS4, SLC19A2, ZNF212, MRPL30, MRPL54, PRDX2, C7orf57, GPR176, NDUFA10, MTG2, ZNF486, ANKMY2, TRIM61, CNOT9, GTF3C4, ARMC5, VPS53, ASH2L, AURKA, CTU2, IGLON5, ATP5MC1, TPI1,
HEPN1, ZNF404, MMGT1, API5, ZNF705G, DSTN, RSPH9, TIGD4, NFS1, YIPF3, TERF1, ANO3, CIAO2A, UFL1, TXNRD1, FAM25A, RGS13, RBM45, RAB10, WNK1, CARM1, PFN1, TMEM216, CT83, GPRIN2,
RCN2, PAPPA, PCNP, HSBP1, SNRPA, SLC25A41, BANK1, RDX, PDCD5, FBXO11, UTP3, GPHRA, MRPL40, FTCD, RNF103-CHMP3, EEF2KMT, HMGA1, GLRX5, RAP1B, ZNF98, NFRKB, PRR3, GLO1, TRAPPC13, CROCC,
TCEAL3, XPO1, PALM2AKAP2, CWC25, TXNDC9, TRIP12, ANKRD65, PSG2, EXOC3, CNOT2, DEFB129, CUL2, SCG5, MTIF2, ACACA, RILP, KMT5A, ACAP2, MED8, POLRMT, ZBED11, CYB5R4, SLC7A1, PRCC

Cells: KYSE-220 (Esophageal Squamous Cell Carcinoma Cell Line)
Setup: Timecourse, 14 Days
Phenotype: cell proliferation
